Organism: Homo sapiens
Source: Enrichr library LINCS L1000 Chem Pert
Set type: genes differentially expressed after treatment with a drug or compound
Resource: https://clue.io/

Up-regulated or higher (58):
ABCA6 DCUN1D4 COX7A2 BLNK FBXO9 NAXD DCP1A FERMT2 BATF CLPX ACTG1 RRP8 BLOC1S1 CLPTM1 ALG12 CDK2 EIF1AX ADH5 DHRS2 HESX1 CCL5 COL4A3 PSMC6 TAX1BP1 POLE2
GRID2 ABCA5 NOTCH1 ECD C2CD5 DSG2 COCH ADCK2 ARHGAP35 TOP2A EHMT1 CYP2W1 CLEC11A APOBR RBM15B ALG8 ALDH18A1 AP3S2 EDNRB CASP10 ALDH7A1 GAPVD1 JUN ASMT CAPNS1
GAPDH C5 ATP5PD PRKCI NRG1 CBLL1 DPYSL4 BAX

Down-regulated or lower (28):
AHCYL2 ALDOA ANKRA2 ARL1 ATP2B2 ATP2C1 ATP5F1D C8A CCND3 CD68 CFLAR CMA1 DAXX DDX28 DDX5 DSN1 EIF4EBP1 FLJ11292 FXYD3 GPX7 IMPG1 INPP5B KRT19P2 PDE4DIP PTPRC
RFC2 TARBP1 TGFBR2

Gene list: CPC002 VCAP 24H-niguldipine-10.0
